# LJP006 SKBR3 24H-mitoxantrone-0.37

Organism: Homo sapiens
Source: Enrichr library LINCS L1000 Chem Pert
Set type: genes differentially expressed after treatment with a drug or compound
Resource: https://clue.io/

Up-regulated or higher (94):
- SDC4 (syndecan 4)
- CX3CL1 (C-X3-C motif chemokine ligand 1)
- ATF5 (activating transcription factor 5)
- PRPF4 (pre-mRNA splicing tri-snRNP complex factor PRPF4)
- DSE (dermatan sulfate epimerase)
- SERPINE2 (serpin family E member 2)
- FHL2 (four and a half LIM domains 2)
- RFTN1 (raftlin, lipid raft linker 1)
- SLC2A6 (solute carrier family 2 member 6)
- IRF1 (interferon regulatory factor 1)
- FLNA (filamin A)
- EDN1 (endothelin 1)
- ANXA2 (annexin A2)
- PTX3 (pentraxin 3)
- CLU (clusterin)
- FBN1 (fibrillin 1)
- ICAM1 (intercellular adhesion molecule 1)
- JAG1 (jagged canonical Notch ligand 1)
- EFEMP1 (EGF-like fibulin extracellular matrix protein 1)
- PALLD (palladin, cytoskeletal associated protein)
- CHST2 (carbohydrate sulfotransferase 2)
- HPGD (15-hydroxyprostaglandin dehydrogenase)
- CCN1 (cellular communication network factor 1)
- TUBB6 (tubulin beta 6 class V)
- FBLN1 (fibulin 1)
- ABCC3 (ATP binding cassette subfamily C member 3)
- WARS1 (tryptophanyl-tRNA synthetase 1)
- ID4 (inhibitor of DNA binding 4)
- LY75 (lymphocyte antigen 75)
- TGFB2 (transforming growth factor beta 2)
- SFN (stratifin)
- SOD2 (superoxide dismutase 2)
- CHI3L1 (chitinase 3 like 1)
- KLF11 (KLF transcription factor 11)
- CD55 (CD55 molecule (Cromer blood group))
- CYTH1 (cytohesin 1)
- CD9 (CD9 molecule)
- ING2 (inhibitor of growth family member 2)
- MAFF (MAF bZIP transcription factor F)
- SOCS1 (suppressor of cytokine signaling 1)
- HLA-F (major histocompatibility complex, class I, F)
- CDKN1A (cyclin dependent kinase inhibitor 1A)
- CCP110 (centriolar coiled-coil protein 110)
- CD83 (CD83 molecule)
- APOBEC3G (apolipoprotein B mRNA editing enzyme catalytic subunit 3G)
- ARL4C (ARF like GTPase 4C)
- TCIM (transcriptional and immune response regulator)
- TRAF1 (TNF receptor associated factor 1)
- RASGRP1 (RAS guanyl releasing protein 1)
- SNAI2 (snail family transcriptional repressor 2)
- IL1R1 (interleukin 1 receptor type 1)
- BIRC3 (baculoviral IAP repeat containing 3)
- NFKBIA (NFKB inhibitor alpha)
- TRIM16 (tripartite motif containing 16)
- MMP7 (matrix metallopeptidase 7)
- PSMB9 (proteasome 20S subunit beta 9)
- LAMB3 (laminin subunit beta 3)
- CASP3 (caspase 3)
- DSP (desmoplakin)
- CCL20 (C-C motif chemokine ligand 20)
- DEPP1 (DEPP autophagy regulator 1)
- LOXL1 (lysyl oxidase like 1)
- ATF3 (activating transcription factor 3)
- EMP1 (epithelial membrane protein 1)
- DCN (decorin)
- TAP1 (transporter 1, ATP binding cassette subfamily B member)
- TAGLN2 (transgelin 2)
- RELB (RELB proto-oncogene, NF-kB subunit)
- HRH1 (histamine receptor H1)
- XIST (X inactive specific transcript)
- BTG3 (BTG anti-proliferation factor 3)
- PDE4DIP (phosphodiesterase 4D interacting protein)
- GADD45A (growth arrest and DNA damage inducible alpha)
- PYGL (glycogen phosphorylase L)
- PSMB8 (proteasome 20S subunit beta 8)
- GSAP (gamma-secretase activating protein)
- PDGFC (platelet derived growth factor C)
- IL32 (interleukin 32)
- SERPINB5 (serpin family B member 5)
- HCP5 (HLA complex P5)
- SCRN1 (secernin 1)
- DTL (denticleless E3 ubiquitin protein ligase adapter)
- MMP12 (matrix metallopeptidase 12)
- AMIGO2 (adhesion molecule with Ig like domain 2)
- KRT17 (keratin 17)
- TNFAIP2 (TNF alpha induced protein 2)
- G0S2 (G0/G1 switch 2)
- JUNB (JunB proto-oncogene, AP-1 transcription factor subunit)
- TNFAIP3 (TNF alpha induced protein 3)
- IFIH1 (interferon induced with helicase C domain 1)
- GCH1 (GTP cyclohydrolase 1)
- GBP1 (guanylate binding protein 1)
- TIMP1 (TIMP metallopeptidase inhibitor 1)
- JUN (Jun proto-oncogene, AP-1 transcription factor subunit)

Down-regulated or lower (72):
- AKAP13 (A-kinase anchoring protein 13)
- ALDH6A1 (aldehyde dehydrogenase 6 family member A1)
- APOD (apolipoprotein D)
- ASRGL1 (asparaginase and isoaspartyl peptidase 1)
- AZGP1 (alpha-2-glycoprotein 1, zinc-binding)
- BAG3 (BAG cochaperone 3)
- C1QTNF3 (C1q and TNF related 3)
- CD36 (CD36 molecule (CD36 blood group))
- CDK17 (cyclin dependent kinase 17)
- CENPF (centromere protein F)
- COL4A5 (collagen type IV alpha 5 chain)
- COL4A6 (collagen type IV alpha 6 chain)
- CPE (carboxypeptidase E)
- CRABP2 (cellular retinoic acid binding protein 2)
- CRIP2 (cysteine rich protein 2)
- CX3CR1 (C-X3-C motif chemokine receptor 1)
- DAG1 (dystroglycan 1)
- DBNDD1 (dysbindin domain containing 1)
- DCXR (dicarbonyl and L-xylulose reductase)
- DIP2C (DIP2 acetate--CoA ligase C (putative))
- ECD (ecdysoneless cell cycle regulator)
- EPHB3 (EPH receptor B3)
- FASN (fatty acid synthase)
- FOXA1 (forkhead box A1)
- GALNT7 (polypeptide N-acetylgalactosaminyltransferase 7)
- GPD1L (glycerol-3-phosphate dehydrogenase 1 like)
- GREM1 (gremlin 1, DAN family BMP antagonist)
- HBB (hemoglobin subunit beta)
- HMMR (hyaluronan mediated motility receptor)
- HOXB2 (homeobox B2)
- IGHM (immunoglobulin heavy constant mu)
- IGL (immunoglobulin lambda locus)
- ITGA6 (integrin subunit alpha 6)
- JCHAIN (joining chain of multimeric IgA and IgM)
- LAPTM5 (lysosomal protein transmembrane 5)
- LAT2 (linker for activation of T cells family member 2)
- LYN (LYN proto-oncogene, Src family tyrosine kinase)
- MEF2C (myocyte enhancer factor 2C)
- NKX2-2 (NK2 homeobox 2)
- NME3 (NME/NM23 nucleoside diphosphate kinase 3)
- NME4 (NME/NM23 nucleoside diphosphate kinase 4)
- NQO1 (NAD(P)H quinone dehydrogenase 1)
- NR2F2 (nuclear receptor subfamily 2 group F member 2)
- NUCB2 (nucleobindin 2)
- ODC1 (ornithine decarboxylase 1)
- PCCA (propionyl-CoA carboxylase subunit alpha)
- PEX11A (peroxisomal biogenesis factor 11 alpha)
- PLK1 (polo like kinase 1)
- PRKCD (protein kinase C delta)
- PRODH (proline dehydrogenase 1)
- PSMD10 (proteasome 26S subunit, non-ATPase 10)
- RGS1 (regulator of G protein signaling 1)
- RGS5 (regulator of G protein signaling 5)
- RPL31 (ribosomal protein L31)
- SCD (stearoyl-CoA desaturase)
- SCNN1A (sodium channel epithelial 1 subunit alpha)
- SELENBP1 (selenium binding protein 1)
- SELENOP (selenoprotein P)
- SELENOW (selenoprotein W)
- SH3BGRL (SH3 domain binding glutamate rich protein like)
- SORL1 (sortilin related receptor 1)
- SPDEF (SAM pointed domain containing ETS transcription factor)
- SPOCK1 (SPARC (osteonectin), cwcv and kazal like domains proteoglycan 1)
- SPTLC2 (serine palmitoyltransferase long chain base subunit 2)
- ST6GAL1 (ST6 beta-galactoside alpha-2,6-sialyltransferase 1)
- STEAP1 (STEAP family member 1)
- TFF1 (trefoil factor 1)
- TFF3 (trefoil factor 3)
- TGFB3 (transforming growth factor beta 3)
- TYROBP (transmembrane immune signaling adaptor TYROBP)
- VCAN (versican)
- XBP1 (X-box binding protein 1)
